Organism: Homo sapiens
Source: Harmonizome dataset LINCS L1000 CMAP CRISPR Knockout Consensus Signatures
Set type: gene perturbation
Association: gene-gene associations by differential expression of gene A following perturbation of gene B
Measurement: gene expression by L1000 assay

Increased expression (250):
DNAJA3, ALCAM, SLC5A6, CXCL12, HSPB1, SFN, S100A7, SELL, PRAME, EIF5A, TXLNA, RCAN1, OPHN1, CXCL14, S100A8, BCL2A1, CSTA, TARBP1, RXYLT1, PLIN2, LY75, MARCKSL1, TBC1D9, RHOB, KRT5,
SCD5, CSGALNACT1, LGALS13, S100A9, RUBCNL, SPRR1B, LOXL2, NNMT, PCCA, LAMC1, TYRP1, SCN3A, TFAP2C, FAM171A1, FZD6, LYZ, LIMS1, GCC2, NME4, GNG11, DHTKD1, RIPOR2, NFIB, CNN3, PPM1H,
FASN, DENND5A, HLA-DOB, SPARC, ERAP1, ADD3, CMPK1, TSPYL5, RGS1, SDC1, MT1X, MARCKS, BEX3, TFPI, SPOCK1, PRKD3, MCCC2, KRT15, PCLO, SLC25A15, MX2, TCF7, MYO1C, SRPX, KRCC1,
RNASE6, CCNG1, PI3, PLS3, KRT6A, SLC25A37, SLCO1B3, CFI, NIBAN1, CDH3, PACSIN3, LAMA4, IDH2, CHPT1, SVIL, ADCY3, VCAN, SELENOW, C1orf115, FYB1, ARG1, KLF2, KRT14, MT1G, BAZ1A,
F12, CEMIP, RGS4, MT2A, DPH5, SERPINF1, GLUD1, DEFB1, ZEB1, KRT1, ELOVL2, TBC1D4, ZBTB20, GNAS, PTCH1, PIGK, BCL11A, LEF1, KCNN4, SMYD2, GLTP, ALB, ZBTB38, TNFRSF10B, MAGEA3,
TSC22D1, XPO7, ADAT1, CNP, EPB41L4B, ANXA1, TSPAN5, SERPINA1, RPP40, TSNAX, ABHD10, MTHFD1, NEBL, SRRM1, MNDA, CUL4B, PDE8B, HBB, TRIM44, RELN, SCD, ZNF217, CST3, SGK1, ELOVL5,
SRGN, SLC26A2, FSTL1, NHS, ACSL5, SHTN1, SFRP1, DCXR, CD200, DARS1, PLPP3, FADS1, GARS1, LORICRIN, NRN1, KRT6B, FERMT2, SPRR2B, APOBEC3B, NID1, GABRP, MYBPC1, AZF1, SLC35A3, MMP11,
COL15A1, EMP2, CHST15, GNG12, EDN3, KRT23, DPY19L4, TCTN2, HNRNPL, ROBO1, PDGFC, MMP7, CEP68, CYP2E1, HEY1, OXTR, SMURF2, PCOLCE, CAD, DIO2, ST3GAL6, P2RY13, CDKAL1, LOX, RGS10,
NAV2, AZGP1, KRT2, PASK, ERBIN, CA2, TRIM29, ZC3H4, BCL2, UCP2, RNF144A, DLK1, LRP4, LGMN, SYK, CPQ, ERLIN2, SREBF1, EPHB2, TACSTD2, NR2F2, PRKCA, BICC1, CEPT1, ATAD2B,
CYP1A2, CHI3L2, SERPINB4, TMEM268, MT1HL1, ZBTB18, CALML5, GALNT6, R3HDM4, GMPR, SEMA3C, HLTF, ZNF552, RPIA, CCL19, TRIM22, CLDN3, PDE4B, CAMTA1, SLC22A5, PLXNC1, ASCL1, ATR, COL18A1, ADM

Decreased expression (250):
ADO, SSBP2, SPINK1, CHAC1, NUDT9, NEAT1, BMP2, BMP4, GSTT1, ASS1, CRYAB, SMAD7, GATA6, CHGB, AGR2, LPCAT1, ADGRG2, TSPAN8, LGALS4, CCND2, WDR7, FST, MMP10, PTN, SLPI,
CYP4B1, BPGM, RGCC, EGR2, INAVA, PKP2, PLAAT3, ZNF432, AKR1B1, MCOLN1, GAS6, MIR22HG, FEZ1, ELN, AKR1C2, INHBA, ACTC1, CREB1, ZBED2, COXFA4L2, PLCXD1, STK26, CALB1, CD9, OSBPL1A,
RARRES2, SST, MAP7, S100P, RABAC1, AHCYL2, EIF1AY, REG1A, CCL13, RBM34, CFH, RAMP1, PDCD6, STAP2, SLC1A3, GALNT3, SFRP4, KRT19, DDX3Y, SOWAHC, RBPJ, TMEM47, VPS4B, TFF2, CCDC69,
ANKRD12, IGLL1, KLF6, MFAP4, MEX3C, CITED2, SERPINB2, ATF4, JMJD1C, DDX39A, MED21, WASL, NRBF2, AKR1C1, STON1, TENT4A, RCBTB2, FRZB, SPOCK2, IFITM1, FAM110B, GCNT3, SLC4A4, METRN, H2BC5,
SNRK, MAF, HOMER3, ASNS, NR0B1, XYLT1, CALCA, PCSK5, CEACAM6, PDGFD, SCRG1, MEIS1, PRSS3, DUSP5, GRK5, MXRA5, CCL8, ARHGDIB, ADIRF, CLTB, GADD45A, CCDC68, HBEGF, PRELP, PLK2,
GRK2, CACNA2D2, HIC2, GLUL, TENT5A, PCNA, MB, TM4SF1, SFTPD, S100A14, RTN2, LAMB3, DAPK1, NDNF, SPATS2L, GCG, DSTN, PTPN13, TRAPPC3, GPNMB, GOLT1B, TCF21, SIK1, SUSD6, MZB1,
OPN3, TAX1BP3, AKAP8L, UPP1, TRAM1, TMEM100, COL4A6, PTHLH, KDM5D, PGC, RCAN2, PIP5K1B, HOPX, TMEM259, PIR, TUBA4A, AKR1B10, RAB25, GNA11, PODXL, NR2F1, AZU1, DKK2, SLIT2, CCL4,
INSIG2, BEX4, TGFB3, DACH1, CD99, BSG, GBP2, SLC3A2, WT1, NUPR1, CBLL1, STX3, FBXO2, NAV3, HSD17B2, ANOS1, SGMS1, STAB1, TMEM267, CREM, CXCL11, FTH1, CTSE, RBM47, PRPF3,
ANGPT1, CALD1, IGF2BP3, CDH11, GSN, TMEM51, TNFRSF4, FUT1, ARHGEF18, PYCARD, SEMA3B, AKAP8, SCG5, KLF5, SFTPB, LRRC32, GPX3, MAFB, SLC7A8, AMDHD2, SDHAP1, TNFRSF17, ZCCHC2, TTYH1, CMAS,
MAPK10, EGFL6, TM4SF20, FRY, CSRP3, COLEC12, NDUFS6, HK1, FAM117A, AHNAK2, SCGN, TFRC, PALLD, CXADR, PNOC, AAMDC, REC8, SNAP25, TMEM230, LAPTM4B, PDE4DIP, PGAM1, CLEC3B, XIC, BMERB1

Gene list: APOA1
apolipoprotein A-I. This gene encodes apolipoprotein A-I, which is the major protein component of high density lipoprotein (HDL) in plasma. The protein promotes cholesterol efflux from tissues to the liver for excretion, and it is a cofactor for lecithin cholesterolacyltransferase (LCAT) which is responsible for the formation of most plasma cholesteryl esters. This gene is closely linked with two other apolipoprotein genes on chromosome 11. Defects in this gene are associated with HDL deficiencies, including Tangier disease, and with systemic non-neuropathic amyloidosis. [provided by RefSeq, Jul 2008] (NCBI Entrez Gene Database, 335)
Link: https://ncbi.nlm.nih.gov/gene/335
